CPC016 MCF7 24H-nnc 05-2090 hydrochloride-10.0
Homo sapiens, Enrichr library LINCS L1000 Chem Pert

Set type: genes differentially expressed after treatment with a drug or compound
Resource: https://clue.io/

Up-regulated or higher (40):
- ACAA2 (acetyl-CoA acyltransferase 2)
- AKR1C1 (aldo-keto reductase family 1 member C1)
- APEH (acylaminoacyl-peptide hydrolase)
- APOC4 (apolipoprotein C4)
- APOD (apolipoprotein D)
- ASRGL1 (asparaginase and isoaspartyl peptidase 1)
- ATN1 (atrophin 1)
- ATXN2L (ataxin 2 like)
- BATF (basic leucine zipper ATF-like transcription factor)
- BET1 (Bet1 golgi vesicular membrane trafficking protein)
- BHLHE40 (basic helix-loop-helix family member e40)
- CA4 (carbonic anhydrase 4)
- CACYBP (calcyclin binding protein)
- CBFA2T2 (CBFA2/RUNX1 partner transcriptional co-repressor 2)
- CDC20 (cell division cycle 20)
- CDC25C (cell division cycle 25C)
- CEBPZ (CCAAT enhancer binding protein zeta)
- COPZ1 (coat protein complex I subunit zeta 1)
- CYP2E1 (cytochrome P450 family 2 subfamily E member 1)
- DCPH1 (damage control phosphatase 1)
- DSG2 (desmoglein 2)
- FOXM1 (forkhead box M1)
- GHR (growth hormone receptor)
- GNL3L (G protein nucleolar 3 like)
- H2BC8 (H2B clustered histone 8)
- HDAC6 (histone deacetylase 6)
- HOXB9 (homeobox B9)
- IDUA (alpha-L-iduronidase)
- ITGB2 (integrin subunit beta 2)
- ITPR1 (inositol 1,4,5-trisphosphate receptor type 1)
- KIAA0509
- LILRB3 (leukocyte immunoglobulin like receptor B3)
- NAXD (NAD(P)HX dehydratase)
- NOTCH1 (notch receptor 1)
- PROS1 (protein S)
- RTN3 (reticulon 3)
- SLC27A3 (solute carrier family 27 member 3)
- STK10 (serine/threonine kinase 10)
- TANC2 (tetratricopeptide repeat, ankyrin repeat and coiled-coil containing 2)
- WT1 (WT1 transcription factor)

Down-regulated or lower (16):
AAK1, ACOT13, ANKRD36BP2, CAMSAP1, CCDC81, CD47, DAXX, DNTTIP2, DOCK6, DSN1, GFI1B, JMJD6, PSME2, TFDP1, XPNPEP1, ZNF451
